Gene set: Determination Combinatorial Epithelial-To-Mesenchymal Esrp GSE75489 1
Species: Homo sapiens
Database: Enrichr library RNAseq Automatic GEO Signatures Human
Study: GSE75489
Set type: genes differentially expressed between conditions of a GEO RNA-seq study

Up-regulated or higher (250):
ABCA13, AC108463.2, ADAMTS15, ADAMTS3, ADD3, ADGRA3, ADGRL2, ADGRL3, ADPGK, AHRR, AK4, AKAP12, ANXA2, ARFGAP1, ARL6IP5, ARLN, ARRDC3, ASB9, ATOH8, ATP11C, BAGE2, BCAT1, BMF, BMP4, BNIP3,
BNIP3L, BRD3, C4A, C4orf46, C8orf33, CAP2, CAV1, CCDC80, CCN2, CD99L2, CDH11, CDH2, CENPO, CHM, CHSY1, CLIC4, CNTNAP1, COL4A4, COPS2, CPE, CRISPLD1, CSF1, CYB561A3, CYB561D2, CYBRD1,
CYP4X1, DAPK1, DCHS2, DCP1A, DDIT4, DDX19A, DERL2, DHFR, DHX40, DOCK1, DPY19L1, DSC2, EEF1A1, EGLN1, EGLN3, EIF4B, EMC10, EPHA3, EXTL2, EYA1, FABP5, FAM120A, FAM13A, FAM162A, FAM171B,
FAT4, FBN1, FERMT2, FKBP7, FLRT2, FOXN3, FRAS1, FTL, GALNT1, GCNT1, GDAP1, GGH, GINM1, GINS3, GOLIM4, GPAT3, GPI, GPX8, GTF2I, HCFC1R1, HEG1, HMCN1, HMGN2, HNRNPA1, HPSE,
HSPA13, ID1, ID2, ID3, ID4, IKBIP, ITGA1, KDM3A, KIRREL1, KITLG, KLHL4, KRR1, LAMA3, LOX, LOXL2, LPCAT2, LRRN1, LUM, MAGED2, MARCKS, MBTPS1, MECOM, MID1, MIGA1, MMP16,
MRC2, MYEF2, NDRG1, NDST3, NECTIN3, NHS, NOB1, NPHP3, NRCAM, NREP, NRK, NRP1, P3H1, PAG1, PAICS, PBXIP1, PCDHB12, PCDHB13, PCDHB15, PCDHGA11, PCDHGA12, PCDHGB7, PCNT, PCNX4, PDE5A,
PDE7A, PDGFD, PDK1, PDPR, PER3, PFAS, PFKFB4, PGK1, PGRMC1, PGRMC2, PITX2, PKIA, PLCG1, PLOD1, PLOD2, PLPP3, PNMA2, POFUT1, PPFIA4, PPT1, PRDX2, PRKAR1B, PRKCA, PRR3, PSIP1,
PTPN14, PTPRB, PTPRJ, PURB, RAPGEF2, RASA1, RBFOX2, RBMS1, RHOBTB3, RIMKLA, RMDN3, ROBO1, ROR1, RP11-73M18.2, RP5-850E9.3, RPTOR, RTEL1, RTL8C, SAMD11, SCN9A, SDC3, SEC61A1, SELENOF, SELENOP, SEMA3A,
SEMA3C, SEMA6D, SERINC1, SGCB, SLAMF7, SLC16A9, SLC35E2B, SLC39A10, SLC4A4, SLC4A8, SLCO2A1, SLIT2, SMAD6, SMARCA1, SPP1, SRD5A1, SUZ12, SYNCRIP, SYNJ2, TBC1D13, TEAD1, TENM3, TFDP2, TGFB2, TGFBI,
TGFBR2, TGOLN2, THBS1, TMEM64, TMTC3, TMX1, TNFRSF10D, TNS3, TOX, TSPYL4, TYMS, UBE2E3, UGT8, UPF3B, VAMP3, VCAN, VIM, YEATS2, ZBED10P, ZBTB20, ZNF428, ZNF542P, ZNF608, ZNF778, ZRANB3

Down-regulated or lower (250):
A4GALT, ABCA4, ABHD17C, AC005077.14, AC093162.5, ACSS2, ADAM15, ADGRF1, ADGRF5, ANO1, ANXA8, APOBEC3B, ARAP2, ARF3, ARHGEF2, ARL4C, ARPC1B, ATF3, ATP2C2, B3GNT3, B3GNT7, B4GALT3, B4GALT5, BAIAP2, BCAM,
BCL2L1, BCL2L2, CAPN1, CAPN8, CARD10, CD9, CDH1, CDH3, CDKN1A, CEACAM1, CEACAM22P, CELSR2, CFB, CHMP1A, CIAO2A, CLDN1, CLDN4, CLMN, CMPK2, CNPPD1, COL17A1, COL8A1, CORO2A, CPHL1P, CPT1A,
CREB3L2, CUEDC1, CXCL8, DDX60, DGKA, DHCR24, DNAJA4, DOCK9, DUSP4, DUSP5, DUSP6, EHBP1L1, EHF, EI24, ELFN2, EML2, EMP1, EMP2, ENDOD1, EPAS1, EPB41, EPHA2, ERBB3, ERMP1, ESRP1,
ESRP2, EVPL, FASN, FAT2, FDFT1, FHL2, FOXD1, FOXK1, FXYD3, GCH1, GDF15, GLUL, GOLGA2, GPCPD1, GPT2, GRB10, GRHL1, GTF2IP7, H1-0, HERC5, HIPK3, HLA-B, HLA-C, HLA-E, HLA-F,
HMGCS1, HSPB1, IER3, IER5, IFI27, IFI6, IGFBP6, IL4R, INSIG1, IQANK1, IRF6, ISG15, ISG20, ITGA3, ITGB2, ITGB4, ITGB5, ITPRIPL2, JAG1, JUP, KCNK5, KIF21B, KLF4, KLK6, KRT18,
KRT4, KRT7, LAMP1, LCN2, LDLR, LINC03040, LITAF, LLGL2, LRATD1, LRRC8A, LSR, LY6E, MAB21L4, MAP2K3, MAPK13, MB, MCTP2, MIR9-1HG, MLPH, MMP15, MMP7, MTCL2, MTSS2, MUC4, MUC5AC,
MUC5B, MVK, MYL12A, MYO5B, NAPRT, NCF2, NECTIN1, NECTIN4, NET1, NHERF1, NKX1-2, NLRC5, NMNAT2, OASL, OAT, PADI2, PADI3, PAK1, PALM2AKAP2, PCDH1, PCED1B, PERP, PHLDA1, PHLDA3, PIK3R3,
PIM1, PKN1, PKP3, PLAAT4, PLAT, PLAU, PNP, PPL, PRKCH, PRR13, PRSS22, PSMB9, PTBP3, PTK2, PTK2B, PTK6, PTPRF, RAB12, RAPGEF3, RCC2, RESF1, RHOF, RHOV, RNF19B, RP11-486B10.4,
RSAD2, S100A14, S100A16, S100P, SACK1A, SAT1, SCD, SCEL, SDC4, SERPINB1, SFN, SLC16A5, SLC39A11, SLC7A5, SLC7A6, SMIM14, SNX18, SORD, SPTB, SPTSSB, SQOR, SRPX2, STK39, STOM, SUDS3,
SUN2, SYT7, TACSTD2, TAP1, TFAP2C, TGFA, TJP3, TMBIM1, TMC5, TMED2, TMED9, TMEM156, TMEM87A, TMPRSS4, TNFAIP2, TNFSF15, TNS4, TRAFD1, TRIM8, TSPAN1, TTC7A, UPK3BL1, VASP, ZC3HAV1, ZNF318
